Organism: Homo sapiens
Source: BioGRID ORCS
Library: Brunello (human) (CRISPRn, knockout, Cas9)
Format: Pool, positive selection
Genes scored: 19049
Analysis: MaGeCK
Hit criterion: Score.3 (FDR) < 0.05
Study: Patil A (2019), PMID 31300418

Hits (1):
- CRBN (cereblon): MaGeCK Score 1.18e-13

Screen: Increased drug resistance in BC-3, CC-122 (Avadomide) 1.0 µM
Phenotypic readout: cell proliferation|The authors performed positive selection screens to identify Cereblon modulating agent (CM) effectors, genes whose inactivation confers resistance to LEN, POM, or CC-122 in PEL cells.
Cells: BC-3 (Primary Effusion Lymphoma Cell Line)
Setup: Drug Exposure, 21 Days, CC-122 (Avadomide) 1.0 µM
Phenotype: response to chemicals
